# DGKE

Organism: Homo sapiens
Source: Harmonizome dataset LINCS L1000 CMAP CRISPR Knockout Consensus Signatures
Set type: gene perturbation
Association: gene-gene associations by differential expression of gene A following perturbation of gene B
Measurement: gene expression by L1000 assay

diacylglycerol kinase, epsilon 64kDa. Diacylglycerol kinases are thought to be involved mainly in the regeneration of phosphatidylinositol (PI) from diacylglycerol in the PI-cycle during cell signal transduction. When expressed in mammalian cells, DGK-epsilon shows specificity for arachidonyl-containing diacylglycerol. DGK-epsilon is expressed predominantly in testis. [provided by RefSeq, Jul 2008] (NCBI Entrez Gene Database, 8526)

Increased expression (250):
XIC, LEF1, MMP7, PRAME, DIPK1A, CFB, SPINK1, COL11A1, IFI6, IFI44L, ENO2, LGALS3BP, DPYD, CCL20, CHI3L1, BST2, MX2, OAS2, MMP11, APOB, PITX3, SERPINF1, HPGD, TBC1D31, GBP2,
IFITM1, TGFBR3, ISG15, IGFBP1, NELL2, GSTM3, COLEC12, PGGHG, EMP3, PLA2G2A, FBLN1, AKR1B10, S100A10, NCAM1, CNN3, PLAAT4, PKIA, DRC9, COL5A2, CASP10, APOA1, BCHE, TRIB2, SERPINA3, GFPT2,
ABCF1, SORD, IFI27, PCP4, XAF1, EMP1, LGALS13, REG1A, OAS1, CD3D, AHNAK, FCGBP, TNFAIP2, LAMC1, RIPOR2, PRUNE2, AFP, C1R, ATP2B1, PEG3, TNS3, IFI44, ESR1, MX1, SCUBE2,
C3, CTNNB1, DCT, NUDT11, IL7R, SERPINB8, TUBB2A, FABP1, CDC42, PMEPA1, SLC39A14, TM4SF1, CTSK, PDZRN3, NDFIP1, COCH, PRKCA, TNFSF10, TUBB2B, MXRA5, KRT19, SPEN, LGR5, CCL8, IL1RAP,
RSAD2, BMI1, HOMER1, TAF15, CTSZ, SFXN3, ATP2B4, SCN3A, DUOX2, DENND2B, ENAH, CHKB, NAMPT, NSG1, DPEP1, SLC16A1, CHI3L2, PI3, HMGCS1, PPP1R3C, CXCL8, PDGFRA, F3, SHFL, SERPINA1,
CFI, TMEM164, RGS4, TWIST1, SPOCK2, LYN, PENK, REG3A, FUT8, GBP1, STEAP1, C1orf115, APOA2, EPHX1, MAOA, FGG, IL13RA2, REG1B, JUNB, MT1M, FAM171A1, TYRP1, PTP4A2, ROBO1, ITK,
ALB, EMP2, SARS1, MOXD1, C1S, APOC3, UBA7, PKIG, IGFBP5, PIM1, CHST2, MBOAT7, GPM6B, BIRC2, USP18, RUBCNL, NEAT1, SVIL, TSPAN7, TSPAN4, GJA1, ANP32A, TRAPPC3, CD83, SSPN,
MMP12, FXYD3, PNMA2, ELOVL5, SRC, CD3E, CELF2, NPEPL1, TYMP, GALNT10, PMEL, GLUL, DYNC1I1, KLF10, LPAR6, SLC39A4, RIMS3, PARP12, FAM234B, CCL2, EFEMP1, MAGEA3, GATA6, SMG7, RHOBTB3,
NRN1, KCND3, BCL11B, APOL1, ZFP36L2, CDC45, ZFPM2, TMEM158, SSX1, G3BP1, OAS3, NKX3-1, SMYD3, CASP1, RIC8B, KLF2, CTSE, HAMP, IRS1, SSB, CXCL11, DCN, EIF5A, FKBP11, KYNU,
CCNB1, KDM6A, OGT, MCTP1, C2CD5, CD3G, MXRA8, GAP43, SEPTIN6, IFIT5, CLEC2B, PTK7, SULT1A1, GULP1, TYR, PLAT, NCKAP1, ITIH2, PIPOX, AP1S2, ATIC, ZNF266, AHSG, C2, NPRL2

Decreased expression (250):
PCNA, MAP7, CA2, S100P, RPS4Y1, ANXA3, CSTA, LTF, TYMS, SNRPB, HOPX, IMPA2, PUF60, MS4A3, BLTP2, STK10, TACSTD2, CEACAM8, HBD, MGLL, DEFA4, CDS2, SNX5, GALNT14, HTATIP2,
MPO, TMEM230, ACSL1, SNRPB2, TCTA, NOP56, RASSF2, RGS5, BBOX1, COX7A1, COL4A3, EIF1AY, ENOPH1, HOXB2, MSMB, PAPSS2, CLU, KDM5D, PTK2, ABCG1, SCGB2A1, GPX3, NSFL1C, CLC, BTBD3,
CTBP2, RFTN1, HSPB8, TCN1, CKS2, GALNT3, HSPA6, CGA, PCK1, FABP4, BPI, SLC17A3, CRISP3, CDC20, IDH3B, TAGLN, S100A12, SLPI, ATP10D, PYGB, MGAM, TSPAN12, ARMCX2, AHSP, HOXB7,
H2AX, GALNT6, PLCB4, SLC39A8, AQP1, ENPP2, TPD52L1, SRI, CELSR1, ZNF185, PPP1R16B, CTNNAL1, ENG, WIPI1, APMAP, PLK1, TPBG, PDZK1, SLC6A3, EPCAM, CDS1, ARHGDIB, PLA2G4C, PDK4, SLC22A4,
SLCO4C1, ELANE, SKAP2, SERPINB5, SORL1, TFF1, CAMP, DAB2, PERP, ENPEP, ARG1, PANK2, KCNJ15, SELENOP, CST7, RGS13, MCM5, ADIRF, GRB7, ERG, CA12, PHACTR2, GINS2, SPRR3, PCLAF,
GALNT7, SLC3A1, SLBP, ANO1, CDH13, ITPA, MALL, DYSF, AGTR1, COTL1, NR4A2, BHMT2, FBXL5, CCDC198, LMO2, DSE, PHLDA1, SLC4A1, CYTL1, SNRNP25, SH3YL1, CD58, SPRR1A, CLDN10, TESC,
PPARG, FA2H, PTHLH, PLCG2, SRGN, KIF16B, RPS6KA2, LRP2, PLAGL1, CITED2, SPRR1B, AREG, TNC, NME4, RAPGEF5, ESM1, IDI1, PXDN, MAP3K5, CLEC3B, DDRGK1, ADISSP, H2AZ1, KIAA0753, CD81,
CSNK2A1, PTPRK, CYFIP2, NNMT, MNAT1, AMPD3, SLC31A2, TENT5A, BASP1, NRBF2, ACADL, STX7, FILIP1L, DNASE1L3, PLIN2, PSMD5, NPR3, BHMT, CAMK2N1, GPR137B, WDFY3, NUSAP1, UPK1B, TCIM, JAG1,
CRK, LYPD3, BMP2, LXN, CTSC, MCAM, HOXB6, KCNJ16, FEN1, CHD9, NPIPB3, LRRC32, IRAG2, DERA, PLPP3, PLVAP, KLHL2, BAD, TASP1, MPZL2, AGBL5, ADAM9, VPS4B, PTPN13, GRB14,
ALAS2, SGK1, FGFR1, KCNK3, ATP8B1, VCAM1, KLK6, TOB1, FABP5, ACOT13, CENPB, PRG2, CAV2, CCL19, LIMA1, ECHDC3, ME1, MIR22HG, PDE8A, CYP2J2, DST, DZANK1, CLDN7, FYN, CTSG

Link: https://ncbi.nlm.nih.gov/gene/8526
